# Increased and decreased resistance to toxin in SH-SY5Y, Dieldrin 12.5 µM

Organism: Homo sapiens
Source: BioGRID ORCS
Library: Brunello (human) (CRISPRn, knockout, Cas9)
Format: Pool, positive and negative selection
Genes scored: 4294
Analysis: MaGeCK
Hit criterion: Score.1 (Log2FC) > 0.0 AND Score.2 (FDR) < 0.1 OR Score.1 (Log2FC) < 0.0 AND Score.2 (FDR) < 0.1
Study: Russo M (2020), PMID 32421776

A CRISPR knockout library was used to screen human neuronal cells for genes whose loss confers increased or decreased resistance to Dieldrin. This ORCS record  contains only the 100 gene hits identified by the gene-based MaGeCK analysis.

Hits (99):
- TP53 (tumor protein p53): Log2FC 1.82
- STRAP (serine/threonine kinase receptor associated protein): Log2FC 1.39
- CHD8 (chromodomain helicase DNA binding protein 8): Log2FC 1.28
- TRIR (telomerase RNA component interacting RNase): Log2FC 1.24
- CREBBP (CREB binding lysine acetyltransferase): Log2FC 1.22
- ZMAT3 (zinc finger matrin-type 3): Log2FC 1.15
- MGA (MAX dimerization protein MGA): Log2FC 1.13
- DHX36 (DEAH-box helicase 36): Log2FC 1.1
- ADNP (activity dependent neuroprotector homeobox): Log2FC 1.03
- UBE2R2 (ubiquitin conjugating enzyme E2 R2): Log2FC 0.978
- PABPC1 (poly(A) binding protein cytoplasmic 1): Log2FC 0.969
- BAX (BCL2 associated X, apoptosis regulator): Log2FC 0.966
- RPL22 (ribosomal protein L22): Log2FC 0.964
- CARM1 (coactivator associated arginine methyltransferase 1): Log2FC 0.92
- CCDC25 (coiled-coil domain containing 25): Log2FC 0.879
- ZFPM1 (zinc finger protein, FOG family member 1): Log2FC 0.875
- USP28 (ubiquitin specific peptidase 28): Log2FC 0.868
- RBM15 (RNA binding motif protein 15): Log2FC 0.865
- EP300 (EP300 lysine acetyltransferase): Log2FC 0.863
- CSNK2A1 (casein kinase 2 alpha 1): Log2FC 0.846
- ZMYM2 (zinc finger MYM-type containing 2): Log2FC 0.843
- NFIB (nuclear factor I B): Log2FC 0.823
- PSIP1 (PC4 and SRSF1 interacting protein 1): Log2FC 0.82
- KDM5C (lysine demethylase 5C): Log2FC 0.807
- REXO2 (RNA exonuclease 2): Log2FC 0.805
- RCOR1 (REST corepressor 1): Log2FC 0.803
- CSDE1 (cold shock domain containing E1): Log2FC 0.799
- JUN (Jun proto-oncogene, AP-1 transcription factor subunit): Log2FC 0.779
- ZC3H13 (zinc finger CCCH-type containing 13): Log2FC 0.779
- BAG6 (BAG cochaperone 6): Log2FC 0.735
- PHOX2A (paired like homeobox 2A): Log2FC 0.726
- ARIH2 (ariadne RBR E3 ubiquitin protein ligase 2): Log2FC 0.712
- DPH2 (diphthamide biosynthesis 2): Log2FC 0.71
- MEN1 (menin 1): Log2FC 0.707
- MAP2K7 (mitogen-activated protein kinase kinase 7): Log2FC 0.701
- DOT1L (DOT1 like histone lysine methyltransferase): Log2FC 0.695
- NF1 (neurofibromin 1): Log2FC 0.689
- FAM193A (family with sequence similarity 193 member A): Log2FC 0.686
- MAP3K12 (mitogen-activated protein kinase kinase kinase 12): Log2FC 0.684
- LZTR1 (leucine zipper like post translational regulator 1): Log2FC 0.679
- UBE2N (ubiquitin conjugating enzyme E2 N): Log2FC 0.666
- AP1G1 (adaptor related protein complex 1 subunit gamma 1): Log2FC 0.619
- SHMT2 (serine hydroxymethyltransferase 2): Log2FC 0.603
- RALGAPA1 (Ral GTPase activating protein catalytic subunit alpha 1): Log2FC 0.595
- WTAP (WT1 associated protein): Log2FC 0.554
- OR52E6 (olfactory receptor family 52 subfamily E member 6): Log2FC 0.527
- DNAJC5G (DnaJ heat shock protein family (Hsp40) member C5 gamma): Log2FC 0.516
- HEATR5B (HEAT repeat containing 5B): Log2FC 0.514
- PDS5B (PDS5 cohesin associated factor B): Log2FC 0.497
- FOXP1 (forkhead box P1): Log2FC 0.495
- SPRED2 (sprouty related EVH1 domain containing 2): Log2FC 0.492
- DCUN1D3 (defective in cullin neddylation 1 domain containing 3): Log2FC 0.488
- PELO (pelota mRNA surveillance and ribosome rescue factor): Log2FC 0.474
- RAB40C (RAB40C, member RAS oncogene family): Log2FC 0.449
- XPO7 (exportin 7): Log2FC 0.447
- RNF7 (ring finger protein 7): Log2FC 0.414
- HNRNPA1 (heterogeneous nuclear ribonucleoprotein A1): Log2FC 0.4
- SCYL2 (SCY1 like pseudokinase 2): Log2FC 0.399
- PTEN (phosphatase and tensin homolog): Log2FC -0.106
- SPRN (shadow of prion protein): Log2FC -0.291
- RFX7 (regulatory factor X7): Log2FC -0.391
- UBE2K (ubiquitin conjugating enzyme E2 K): Log2FC -0.477
- ZNF133 (zinc finger protein 133): Log2FC -0.477
- TMEM154 (transmembrane protein 154): Log2FC -0.51
- SS18 (SS18 subunit of BAF chromatin remodeling complex): Log2FC -0.517
- ATXN3L (ataxin 3 like): Log2FC -0.54
- TFAP4 (transcription factor AP-4): Log2FC -0.556
- GSE1 (Gse1 coiled-coil protein): Log2FC -0.561
- SETD5 (SET domain containing 5): Log2FC -0.572
- PAN3 (poly(A) specific ribonuclease subunit PAN3): Log2FC -0.579
- PHF6 (PHD finger protein 6): Log2FC -0.6
- KCTD1 (potassium channel tetramerization domain containing 1): Log2FC -0.623
- AP2S1 (adaptor related protein complex 2 subunit sigma 1): Log2FC -0.625
- ATG101 (autophagy related 101): Log2FC -0.63
- ZBTB34 (zinc finger and BTB domain containing 34): Log2FC -0.636
- BIRC6 (baculoviral IAP repeat containing 6): Log2FC -0.66
- KPNA4 (karyopherin subunit alpha 4): Log2FC -0.682
- NSD1 (nuclear receptor binding SET domain protein 1): Log2FC -0.71
- PHGDH (phosphoglycerate dehydrogenase): Log2FC -0.721
- ANKRD17 (ankyrin repeat domain 17): Log2FC -0.745
- EPAS1 (endothelial PAS domain protein 1): Log2FC -0.794
- RBM18 (RNA binding motif protein 18): Log2FC -0.801
- MSL1 (MSL complex subunit 1): Log2FC -0.821
- OLA1 (Obg like ATPase 1): Log2FC -0.842
- DEPDC5 (DEP domain containing 5, GATOR1 subcomplex subunit): Log2FC -0.846
- TSC1 (TSC complex subunit 1): Log2FC -0.883
- TEAD1 (TEA domain transcription factor 1): Log2FC -0.895
- ZFP36L2 (ZFP36 like 2 zinc finger CCCH-type): Log2FC -1.07
- STIP1 (stress induced phosphoprotein 1): Log2FC -1.08
- CTDNEP1 (CTD nuclear envelope phosphatase 1): Log2FC -1.13
- INSM2 (INSM transcriptional repressor 2): Log2FC -1.19
- NPRL2 (NPR2 like, GATOR1 complex subunit): Log2FC -1.2
- PPP2R2A (protein phosphatase 2 regulatory subunit Balpha): Log2FC -1.24
- MTCH2 (mitochondrial carrier 2): Log2FC -1.26
- UBA6 (ubiquitin like modifier activating enzyme 6): Log2FC -1.28
- NPRL3 (NPR3 like, GATOR1 complex subunit): Log2FC -1.53
- IER3IP1 (immediate early response 3 interacting protein 1): Log2FC -1.6
- TWIST1 (twist family bHLH transcription factor 1): Log2FC -1.96
- TSC2 (TSC complex subunit 2): Log2FC -3.27

Cells: SH-SY5Y (Neuroblastoma Cell Line)
Setup: Toxin Exposure, 30 Days, Dieldrin 12.5 µM
Phenotype: response to toxin
